# AR-A014418

Organism: Homo sapiens
Source: Enrichr library LINCS L1000 Chem Pert Consensus Sigs
Set type: genes differentially expressed after treatment with a drug or compound
Resource: https://maayanlab.cloud/sigcom-lincs/#/Download

Up-regulated or higher (245):
A2M ABCB4 ACAT1 ACKR1 ADARB1 ADGRA3 ADGRF5 ADK AK1 AKAP12 ALDH1A3 AMD1 AMOTL2 ANXA3 APMAP AREG ARG1 ARHGDIB ARL6IP5 ARPP19 ATP6V1D AURKA BCAP29 BCL7B BIRC5
BMP2 C1QA C1QB CA2 CAB39 CAPZA2 CAV1 CAV2 CAVIN1 CCDC86 CCL2 CCND1 CD14 CD177 CD320 CD36 CD59 CD9 CD93 CDC42 CDK5R1 CHERP CLCA4 CLIC3 CNOT7
COG7 COL4A2 COMMD10 COPS3 COPS4 COQ8A CORO1C CRYAB CSE1L CST7 CTSG CTTN CWH43 CXCR4 CYTL1 DBF4 DDX10 DDX39A DES DLD DNAJC9 DNASE1L3 DNM1L EDN1 EDNRB
EED EFNB2 ELAVL1 EMP1 ENG ENPP2 EREG ETF1 EXOSC4 EZH2 F2RL1 FABP4 FABP5 FAM3C FGF9 FHL1 FMO2 FOSB FOSL1 FPR3 FUCA1 GAL GDE1 GEM GLUL
GNA13 GPNMB GPR183 GPX3 GRB14 GRWD1 GSTT1 GTPBP4 GUCY1A1 HBD HMGB1 HPRT1 HSPA14 ICAM1 ID1 ID3 IER3 IFT57 IGLL1 IGSF3 IL1RN KIF1B KLF6 KPNA3 KRT6A
LAPTM5 LGALS8 LPXN LRPPRC LTB LTF MALL MAPK1 MCM3 MET MMP9 MRPS2 MRTO4 MTPAP NAA15 NDUFA5 NMT2 NMU NOL11 NOP16 NR2F2 NUP205 NUP58 PAICS PAK1IP1
PAK4 PCK1 PDAP1 PDE2A PDE8B PFDN2 PFKFB3 PHACTR1 PHACTR2 PI3 PICALM PLA2G2A PLEKHB2 PLK1 PLXNA2 PODXL POLE3 POSTN PPP1CB PRDX2 PRKAR2A PRKAR2B PRMT1 PRPF18 PRPF19
PRPF4 PRPS1 PUF60 PUM3 PVR PXMP2 RAB11FIP1 RAB14 RAB7A RAD23B RBP1 RDX REEP1 REEP5 RFC3 RGCC RGS1 RGS2 RPIA RRN3 RRP1B RSL1D1 RUVBL2 S100A7 S100A8
SDC2 SERPINB3 SERPING1 SLC25A32 SLC4A1 SLC5A6 SLIT2 SLN SLPI SMARCA4 SMS SNRK SOSTDC1 SPARCL1 SPRR1B SRI SRP72 SRSF10 SST STAB1 STK17A STMN1 SUMO3 SUPV3L1 TACSTD2
TAL1 TAX1BP3 TFR2 TFRC TGFB2 TGFBR2 THBD TNC TNFRSF12A TPM4 TRMT11 TSPAN13 UBE2G2 UGCG UQCRC2 XPO7 YME1L1 ZIC1 ZNF22 ZNHIT1

Down-regulated or lower (246):
DAP, SMARCA2, ALB, COL5A2, ITGAV, INSIG1, PBX1, B4GALT4, G6PD, MMP11, TUBA1A, DNAJB2, FGB, SEMA5A, FZD7, FTH1, SCGB2A2, IGF1R, SLC7A11, TNFAIP2, PRKD1, TOM1L1, FADS2, LIMCH1, TGIF1,
MANSC1, SLC7A7, ALDOC, ACAT2, PNRC1, TRIM22, SCNN1A, CST3, DPYSL3, CD55, BTG1, AQP3, FGG, MTMR11, IRS2, PIK3IP1, DNAJC12, PCK2, MKNK2, CST2, DHCR7, CTH, IRF9, COL10A1, TFPI,
AGR2, DOCK9, DACH1, HMOX1, SSPN, TMT1A, LRP10, MSLN, LDLR, TPD52, HSPA1A, TOB1, DHRS2, BPHL, ADAM12, CST4, ZNF302, TBX3, PRKACB, DACT1, PDGFC, GTPBP2, ELMO1, TSPAN8, TOX3,
DKK3, ATF4, CARMIL1, STAT6, IFI44L, SLC2A10, CYB5R2, PRR13, FDFT1, NSDHL, ACOX2, CST1, CEMIP, FBN2, INHBA, ECM2, SLC38A2, FST, HSPA6, TUBB2B, SERPINE2, RBCK1, TRIB3, GPX2, SEL1L,
FADS1, MSRB1, SFRP4, LMCD1, ROBO1, DHCR24, PSPH, FDPS, PSD3, SLC2A6, S100P, ITM2C, SYBU, CALCOCO1, HERPUD1, CFD, TRIM2, OAS1, SERPINA1, KRT7, SLC30A1, THBS2, SLC16A4, SEL1L3, MX2,
DTX4, GREM1, CD99, IL17RB, ASNS, PEG3, HMGCR, FUT8, ATP2A3, PTX3, WBP2, ORAI3, SCD, UBE2A, IDH1, CYP1B1, DCN, DDIT4, PAPSS2, NTS, MVP, CRIP1, CPS1, EIF5, CYP51A1,
DNAJB9, C2CD5, SREBF1, VEGFA, XBP1, SQLE, ARNT2, DDIT3, UGT2B28, IRAK3, TESC, COL16A1, DPYSL2, F5, EIF5A, OAS3, RAB5B, SLC38A10, NMRK1, TBL1X, KRT19, PSAT1, GAS1, DLK1, SERPINH1,
PLSCR3, CDKN1B, AMIGO2, ASS1, LSS, SARAF, CEBPA, DRAM1, FZD2, TCIM, IKZF1, RPS27L, SULT1A1, SLC67A1, PCSK5, ZNF189, SQSTM1, KCNN4, STAR, MARCKS, MSMO1, TCN1, MBOAT7, LPIN1, ABCC3,
CEBPB, IPO13, TNFRSF10B, HMGCS1, WDR45, CSAD, DBI, ABCB6, SPINK1, TIMP1, ISLR, NPIPA1, PAN2, CLDN10, PLAAT3, LGR5, CEACAM5, ARHGEF2, MEIS1, PRKCA, ISG20, SRC, IDI1, VCAN, COL11A1,
CFB, NUPR1, BNIP3L, CRISPLD2, QSOX1, HSP90B1, NQO1, TSC22D3, CD4, BASP1, CDC42EP3, WNT5A, QPCT, ABHD4, CANX, DNAJB1, ADD3, CEACAM6, OAS2, WDTC1, HEPH
